Organism: Homo sapiens
Source: Enrichr library HDSigDB Human 2021
Set type: gene signatures collected for Huntington's disease research
Resource: https://www.hdinhd.org/

Genes (11):
TBR1, LHX5, DLX5, LHX6, DLX1, TP73, EBF3, NHLH2, EBF1, BCL11A, DLX2

Set: Transcription Factors Encoding Genes Enriched In Neurons PMID25186741
Study: PMID:25186741
